BRD-K82685933_BTB06091SC_HEPG2_6.0_h_10.0_um
Homo sapiens, Harmonizome dataset LINCS L1000 CMAP Signatures of Differentially Expressed Genes for Small Molecules

Set type: small molecule perturbation
Association: gene-small molecule associations by differential expression of gene following small molecule perturbation
Measurement: gene expression by L1000 assay

Increased expression (82):
1060P11.3, ABCB6, ADM, AKR1B10, AKR1C1, AKR1C2, AKR1C3, AQP1, ASNS, BAG3, CD163, CD40, CD52, CEACAM6, CHI3L1, CHIC2, DCN, DENND2D, DHRS7, DNAJB1, DNAJB9, EDN3, EPHX1, FBP1, FOSL1,
FTH1, FXYD3, G6PD, GABRE, GABRP, H2BC8, HERPUD1, HMOX1, HSPA1A, HSPA6, HSPA8, HSPH1, HTATIP2, IGF2BP3, IGHM, IGKV1-5, IGL, IGLJ3, IGLV2-23, ITM2C, JCHAIN, KLF4, KRT13, MAN1A1, MICB,
MSLN, MSX2, MT1M, MUC5B, NPTX2, NQO1, NTRK2, PDGFA, PLPP3, PSAP, PTX3, RAB21, RND3, SERPINB5, SFN, SHC1, SLC6A8, SOWAHC, SQSTM1, STIMATE, TBX3, TFPI, TMEM268, TMEM41B, TMSB15A,
TSC22D2, TXN, TXNRD1, UBE2J1, VAMP1, WNT5A, YPEL5

Decreased expression (52):
ADD3, ADK, AHNAK2, AKAP12, ALDOA, AP1S2, ARHGDIB, ATP5F1C, BMI1, CCNA2, CCND1, CDKN1B, DCK, DDX39A, EREG, FABP5, FTO, GRB14, HES1, IFITM2, IFRD2, IGFBP1, IGFBP6, KRT10, LAMB1,
LGR5, LRIG1, LTBP1, NAT1, NEDD9, NET1, NFKBIA, NID2, OAT, PKIG, PLK1, PLS3, PMM2, PNMA2, POSTN, PSMD10, PUF60, PXDN, RGS1, S100A10, SORBS1, SULF1, SYNCRIP, TNNC1, TOP2A,
TSPAN3, TUBB
